# CPC014 PC3 24H-hy-10344-10.0

Organism: Homo sapiens
Source: Enrichr library LINCS L1000 Chem Pert
Set type: genes differentially expressed after treatment with a drug or compound
Resource: https://clue.io/

Up-regulated or higher (20):
- ALDH9A1 (aldehyde dehydrogenase 9 family member A1)
- ANK1 (ankyrin 1)
- AP1S1 (adaptor related protein complex 1 subunit sigma 1)
- BLCAP (BLCAP apoptosis inducing factor)
- CLEC16A (C-type lectin domain containing 16A)
- DBI (diazepam binding inhibitor, acyl-CoA binding protein)
- DDX4 (DEAD-box helicase 4)
- DNAJC6 (DnaJ heat shock protein family (Hsp40) member C6)
- DPT (dermatopontin)
- DTNA (dystrobrevin alpha)
- GJD2 (gap junction protein delta 2)
- HAVCR1 (hepatitis A virus cellular receptor 1)
- HK1 (hexokinase 1)
- ITPKC (inositol-trisphosphate 3-kinase C)
- JUN (Jun proto-oncogene, AP-1 transcription factor subunit)
- LEPR (leptin receptor)
- MFNG (MFNG O-fucosylpeptide 3-beta-N-acetylglucosaminyltransferase)
- NEU2 (neuraminidase 2)
- PTGDR (prostaglandin D2 receptor)
- XK (X-linked Kx blood group antigen, Kell and VPS13A binding protein)

Down-regulated or lower (8):
AKT1, APC2, CD86, CDKN2D, ESRRA, GRN, LYRM1, STAT5B
